4EGI-1_SW1417
Homo sapiens, Harmonizome dataset Tahoe Therapeutics Tahoe 100M Perturbation Atlas

4EGI-1 perturbation in SW1417 cell line (Tahoe Therapeutics)

Set type: drug perturbation
Association: gene-drug perturbation associations by differential expression of gene following drug perturbation
Measurement: gene expression by RNA-seq

Increased expression (100):
KRT8, PABPC1, EEF2, HSP90AB1, RPS12, B2M, NEBL, HIVEP2, PPP1R15A, RPS2, RPS3, DSPP, HSPA8, CTNNB1, BRD2, AKAP9, B4GALT5, PCBP2, VMP1, DIAPH1, RPL3, EIF3A, FTH1, PCLO, VPS13B,
PARD3B, TPM3, DCBLD2, DNAJC5, EIF4B, HNRNPA1, NPM1, TRIM2, CALR, PDLIM5, SFPQ, SEMA3B, TXNIP, BCAS3, TMED2, AKAP13, IMMP2L, MYO5B, TBC1D5, HUWE1, SMYD3, CCNL1, ARHGEF12, EEF1G, NRP1,
EIF3H, SET, RPL21, RAPGEF2, YAP1, SKAP2, CLDN4, MACC1, MKRN1, RACK1, KDM6A, DOCK4, LRBA, DST, SYNE2, RPL17-C18orf32, RPS17, RBM33, NCKAP1, CDC42BPA, RALGAPA2, RPL13A, RPS7, RPL5, RB1CC1,
PLCB1, FHIT, PPP1CA, RCN1, NEK7, CALM2, DNAJB6, SAMD12, WDPCP, DSCAM, ZNF207, MAN1A1, EIF5, ADAM19, ZNF277, PNN, SPTBN1, RICTOR, HADHA, ATP1A4, EEF1A1, ZNRF3, RPS18, EXT1, EXOC6B

Decreased expression (100):
- PTMA (prothymosin alpha)
- TMSB10 (thymosin beta 10)
- HSPA5 (heat shock protein family A (Hsp70) member 5)
- MAML2 (mastermind like transcriptional coactivator 2)
- AHNAK (AHNAK nucleoprotein)
- GNAS (GNAS complex locus)
- CANX (calnexin)
- GAPDH (glyceraldehyde-3-phosphate dehydrogenase)
- IER3 (immediate early response 3)
- TMEM123 (transmembrane protein 123)
- ZMYND8 (zinc finger MYND-type containing 8)
- EPCAM (epithelial cell adhesion molecule)
- SERPINE2 (serpin family E member 2)
- KDM3A (lysine demethylase 3A)
- PTPRN2 (protein tyrosine phosphatase receptor type N2)
- RPL35A (ribosomal protein L35a)
- RPLP1 (ribosomal protein lateral stalk subunit P1)
- DLG1 (discs large MAGUK scaffold protein 1)
- PPDPF (pancreatic progenitor cell differentiation and proliferation factor)
- PGK1 (phosphoglycerate kinase 1)
- SCD (stearoyl-CoA desaturase)
- NFIA (nuclear factor I A)
- YWHAZ (tyrosine 3-monooxygenase/tryptophan 5-monooxygenase activation protein zeta)
- GPRC5A (G protein-coupled receptor class C group 5 member A)
- H1-0 (H1.0 linker histone)
- CCND1 (cyclin D1)
- AGAP1 (ArfGAP with GTPase domain, ankyrin repeat and PH domain 1)
- S100A6 (S100 calcium binding protein A6)
- RPS21 (ribosomal protein S21)
- ZNF217 (zinc finger protein 217)
- TPT1 (tumor protein, translationally-controlled 1)
- LOC112694756 (uncharaterized LOC112694756)
- AKAP12 (A-kinase anchoring protein 12)
- IRF2BP2 (interferon regulatory factor 2 binding protein 2)
- VCL (vinculin)
- RPS24 (ribosomal protein S24)
- SNTB1 (syntrophin beta 1)
- TOP1 (DNA topoisomerase I)
- NDRG1 (N-myc downstream regulated 1)
- P4HA1 (prolyl 4-hydroxylase subunit alpha 1)
- S100A2 (S100 calcium binding protein A2)
- CTSD (cathepsin D)
- PPARG (peroxisome proliferator activated receptor gamma)
- IFITM1 (interferon induced transmembrane protein 1)
- SPDYA (speedy/RINGO cell cycle regulator family member A)
- ARPC2 (actin related protein 2/3 complex subunit 2)
- KPNB1 (karyopherin subunit beta 1)
- HDLBP (high density lipoprotein binding protein)
- HLA-A (major histocompatibility complex, class I, A)
- PARP14 (poly(ADP-ribose) polymerase family member 14)
- NUDT4 (nudix hydrolase 4)
- GMDS (GDP-mannose 4,6-dehydratase)
- OSBPL3 (oxysterol binding protein like 3)
- HM13 (histocompatibility minor 13)
- EIF2S2 (eukaryotic translation initiation factor 2 subunit beta)
- NFAT5 (nuclear factor of activated T cells 5)
- STAU1 (staufen double-stranded RNA binding protein 1)
- GCC2 (GRIP and coiled-coil domain containing 2)
- ERO1A (endoplasmic reticulum oxidoreductase 1 alpha)
- NUFIP2 (nuclear FMR1 interacting protein 2)
- TPM4 (tropomyosin 4)
- EPB41L1 (erythrocyte membrane protein band 4.1 like 1)
- LARS1 (leucyl-tRNA synthetase 1)
- TRA2A (transformer 2 alpha homolog)
- PERP (p53 apoptosis effector related to PMP22)
- SDC4 (syndecan 4)
- PKM (pyruvate kinase M1/2)
- RRBP1 (ribosome binding protein 1)
- TES (testin LIM domain protein)
- SLC38A1 (solute carrier family 38 member 1)
- COPB2 (coat protein complex I subunit beta 2)
- EHF (ETS homologous factor)
- YWHAB (tyrosine 3-monooxygenase/tryptophan 5-monooxygenase activation protein beta)
- CTNNA2 (catenin alpha 2)
- CD2AP (CD2 associated protein)
- ZBTB38 (zinc finger and BTB domain containing 38)
- IFRD1 (interferon related developmental regulator 1)
- FLNB (filamin B)
- RBM39 (RNA binding motif protein 39)
- LDHA (lactate dehydrogenase A)
- SERINC5 (serine incorporator 5)
- GNB1 (G protein subunit beta 1)
- ACTN4 (actinin alpha 4)
- BBX (BBX high mobility group box domain containing)
- TAF1D (TATA-box binding protein associated factor, RNA polymerase I subunit D)
- CSE1L (chromosome segregation 1 like)
- PRELID2 (PRELI domain containing 2)
- KLK10 (kallikrein related peptidase 10)
- TIMP2 (TIMP metallopeptidase inhibitor 2)
- CALM1 (calmodulin 1)
- FRAS1 (Fraser extracellular matrix complex subunit 1)
- EGR1 (early growth response 1)
- ABTB2 (ankyrin repeat and BTB domain containing 2)
- SETD5 (SET domain containing 5)
- SLC2A3 (solute carrier family 2 member 3)
- RAD21 (RAD21 cohesin complex component)
- WSB1 (WD repeat and SOCS box containing 1)
- PDIA5 (protein disulfide isomerase family A member 5)
- ARFGEF2 (ARF guanine nucleotide exchange factor 2)
- EHBP1 (EH domain binding protein 1)
